# GSE153836 14 V 1 FLUOXETINE MOUSE

Organism: Mus musculus
Source: Enrichr library RummaGEO DrugPerturbations 2025
Set type: genes differentially expressed after treatment with a drug or compound
Resource: https://rummageo.com/

Up-regulated or higher (1338):
Aaas, Abcc1, Abce1, Abcf2, Abracl, Acads, Ackr3, Aco1, Acsf2, Acsl4, Acta1, Actl6a, Actn1, Adam19, Adi1, Adissp, Adk, Adss2, Afap1l1, Ahctf1, Ahcy, Ajuba, Ak2, Akr1b1, Alad,
Aldh16a1, Alg6, Alms1, Als2cl, Alyref, Ammecr1, Amot, Angpt2, Ankrd33b, Ankrd49, Anln, Anp32a, Anp32b, Anp32e, Antxr2, Ap3b1, Apex1, Api5, Apool, Aprt, Arfgap2, Arhgap11a, Arhgap17, Arhgap19, Arhgap10,
Arhgef16, Arhgef39, Arhgef5, Arid3a, Arid3b, As3mt, Asdurf, Asf1b, Aspm, Atad2, Atad5, Atf1, Atf3, Atic, Atm, Rad54l, Aurka, Aurkb, Axin1, B3galnt2, Baiap2l1, Banf1, Bard1, Baz1a, Bbx,
Bcam, Bcat1, Bcl2l12, Bclaf1, Bend3, Bex4, Birc5, Blmh, Bmf, Bms1, BOLA2B, Bola3, Brca1, Brip1, Brix1, Brms1, Btaf1, Btf3, Btg3, Bub1, Bub1b, Bub3, C1qbp, Ca14, Cab39l,
Cacul1, Card10, Cartpt, Casp2, Casp8ap2, Cast, Cbx1, Cbx2, Ccdc117, Ccdc14, Ccdc34, Ccdc77, Ccn1, Ccna2, Ccnb1, Ccnb2, Ccnd3, Ccne1, Ccne2, Ccnf, Ccnj, Cct2, Cct3, Cct4, Cct5,
Cct6a, Cct7, Cct8, Ccz1, Cdc14a, Cdc16, Cdc20, Cdc25a, Cdc25c, Cdc34, Cdc37, Cdc45, Cdc6, Cdc73, Cdca3, Cdca4, Cdca5, Cdca7, Cdca7l, Cdca8, Cdh3, Cdk2, Cdk4, Cdk5rap3, Cdk7,
Cdk8, Cdt1, Cdv3, Cdx2, Cebpz, Cecr2, Celf1, Cenpa, Cenpe, Cenpf, Cenph, Cenpl, Cenpn, Cenpo, Cenpp, Cenpq, Cenps, Cenpu, Cep128, Cep152, Cep192, Cep43, Cep55, Cep57, Cep76,
Cep78, Cep89, Cfap20dc, Cgn, Cgnl1, Chaf1a, Chaf1b, Chchd3, Chd1, Chd1l, Chek1, Chek2, Chlsn, Chrac1, Chrna3, Chtf18, Ciao2a, Cip2a, Cited1, Ckap2, Cks1b, Cks2, Clcn5, Cldn12, Cldn4,
Cldn6, Cldn7, Clic1, Clic4, Clint1, Cln6, Clspn, Clu, Cmtm4, Cmtm7, Cnbp, Cndp2, Cnih1, Cnn3, Cnot9, Col18a1, Col2a1, Colgalt1, Cotl1, Cpap, Cpm, Crabp2, Crlf3, Crnkl1, Cryz,
Cse1l, Csrp1, Csrp2, Cstf1, Ctnna1, Ctnnal1, Ctnnb1, Ctnnd1, Ctps1, Ctsa, Ctsc, Ctsh, Ctsl, Ctsz, Cubn, Cul1, Cul4b, Cwc22, Cyfip1, Cyp26a1, Cyp27a1, Cyp39a1, Dab2, Dars1, Dars2,
Dazap2, Dbf4, Dbr1, Dcp2, Dcph1, Dctd, Dctpp1, Ddb1, Ddias, Ddx1, Ddx10, Ddx11, Ddx18, Ddx20, Ddx21, Ddx39a, Ddx3x, Ddx46, Ddx51, Ddx52, Dek, Depdc1b, Dera, Dgcr8, Dhfr,
Dhx15, Dhx32, Dhx9, Diaph3, Dis3, Dkc1, Dlg1, Dlgap5, Dna2, Dnaaf10, Dnajc2, Dnajc21, Dnajc8, Dnajc9, Dnpep, Dnttip2, Dock5, Dock6, Dpp3, Dpp4, Dscc1, Dsg2, Dsn1, Dspp, Dtl,
Dtymk, Dus1l, Dusp16, Dusp9, Dut, E2f1, E2f3, E2f4, E2f5, E2f6, E2f7, Eaf1, Echdc2, Ect2, Eda2r, Edem1, Eed, Eef1a1, Eef1b2, Eef1d, Eef1g, Efna4, Eif2b2, Eif2b5, Eif2d,
Eif2s1, EIF2S3, Eif3a, Eif3d, Eif3g, Eif3i, Eif3k, Eif3l, Eif3m, Eif4b, Eif4e3, Eif4ebp1, Eif5, Eif5a, Eif6, Elf1, Elf4, Elovl1, Emd, Eme1, Emg1, Emid1, Emilin2, Eml3, Eogt,
Epb41l4a, Epha1, Epop, Eppk1, Eprs1, Eps8l2, Erbb3, Ercc6l, Ercc6l2, Erh, Eri2, Ermp1, Errfi1, Esd, Esf1, Esrp2, Esyt1, Etf1, Etv3, Eva1a, Evc2, Ewsr1, Exo1, Exosc1, Exosc2,
Exosc3, Exosc8, Exosc9, Eya3, Ezh2, F11r, Fam181a, Fam72a, Fam91a1, Fancb, Fancd2, Fanci, Fancl, Fancm, Fau, Fbl, Fbxo5, Fbxw8, Fen1, Fgfr2, Fhdc1, Fhod1, Fignl1, Fignl2, Fkbp1a,
Fkbp3, Fkbp4, Flnb, Flt1, Flvcr2, Fndc3a, Foxb1, Foxl2, Foxp4, Foxq1, Ftsj3, Fubp3, Fzd2, Fzd6, Fzd7, Fzr1, G3bp1, Gabpb2, Gale, Galnt7, Gapdh, Gar1, Gata4, Gatad1, Gatad2a,
Gcat, Gcnt1, Gcnt4, Gemin2, Gemin8, Gen1, Get4, Gga2, Gins1, Gins2, Gins3, Glb1l2, Gli1, Glmp, Gmnn, Gmps, Gnai3, Gng5, Gnl3, Golt1b, Gprc5a, Gprc5c, Gpsm2, Grb10, Greb1,
Greb1l, Grhl2, Grsf1, Gspt1, Gstcd, Gtf2e2, Gtf2f2, Gtf2h1, Gtf2h3, Gtf2h4, Gtf3c2, Gtpbp4, H2az1, H2az2, H6pd, Habp2, Haspin, Hat1, Haus1, Haus2, Haus3, Haus5, Haus6, Hdgf, Hdlbp,
Hells, Herc4, Hexim1, Hhip, Hic2, Hif1an, Hjurp, Hkdc1, Hmbs, Hmga1, Hmga2, Hmgb2, Hmgb3, Hmgn1, Hmgn5, Hmmr, Hnf1b, Hnf4a, Hnrnpa1, Hnrnpa3, Hnrnpc, Hnrnpdl, Hnrnpf, Hnrnph1, Hnrnpk,
Hnrnpl, Hnrnpu, Hpf1, Hspa14, Hspa9, Hspd1, Iars1, Iars2, Idh2, Idi1, Ier2, Ifi30, Ifnlr1, Ifrd2, Ift80, Igdcc3, Igf2bp1, Igf2bp2, Igf2bp3, Igf2r, Ihh, Immt, Imp4, Impact, Incenp,
Ing5, Insig1, Rif1, Ints11, Ints13, Ints14, Ipo11, Ipo5, Ipo7, Iqgap2, Isy1, Itga5, Itgb3bp, Ivns1abp, Jade1, Jade3, Jpt2, Kat14, Katna1, Kcnk5, Kctd9, Kdf1, KIAA1217, KIAA1614, Kif11,
Kif14, Kif15, Kif18a, Kif20a, Kif20b, Kif22, Kif23, Kif24, Kif2c, KIF4A, Klb, Kmt5a, Knl1, Knop1, Knstrn, Kntc1, Kpna2, Kpnb1, Krr1, Krt8, Lama5, Lamc2, Lap3, Larp7, Lbr,
Ldha, Ldlr, Lgmn, Lig1, Lima1, Limd1, Lin28a, Lin28b, Lin54, Lipg, Litaf, Llgl2, Llph, Lman2, Lmnb1, Lpar2, Lpp, Lratd2, Lrig3, Lrp5, Lrr1, Lrrc59, Lrwd1, Lsm14a, Lsm2,
Lsm3, Lsm4, Lsm5, Lsr, Lta4h, Ltbp1, Ltv1, Luzp1, Lyar, Lyset, Lzts2, M6pr, Mad2l1, Maea, Magohb, Mak16, Manba, Map3k11, Map3k7, Map7, Mapk12, Mapk14, Mapk1ip1l, Mapkapk2, Marveld2,
Mastl, Mat2b, Mbd4, Mboat1, Mcm10, Mcm2, Mcm3, Mcm4, Mcm5, Mcm6, Mcm7, Mcm8, Mdk, Me2, Med4, Med6, Melk, Metap2, Mettl14, METTL2A, Mfsd1, Mgme1, Mif, Miip, Mis18a,
Mis18bp1, Mki67, Mknk2, Mlh1, Mllt10, Mms22l, Mob1a, Mob3b, Mogs, Morc4, Mov10, Moxd1, Mphosph10, Mphosph6, Mpzl2, Mre11a, Mreg, Mrpl12, Mrpl13, Mrpl40, Mrpl9, Mrps30, Mrps9, Msh2, Msh3,
Msh6, Mta2, Mtap, Mtbp, Mtfr1, Mtfr2, Mthfd2, Mtmr2, Mtr, Mutyh, Myadm, Mycn, Myg1, Myh9, Myo1c, Myo1e, Myo1d, Myo7a, Myof, Naa15, Naa16, Naa50, Nabp1, Naca, Nap1l1, Nars1,
Nasp, Nbn, Ncapd3, Ncapg, Ncapg2, Ncaph, Ncaph2, Ndc1, Ndc80, Drg1, Neil3, Nek2, Nelfa, Nemp1, Net1, Nexn, Nfatc3, Nfe2l2, Nfxl1, Nhp2, Nif3l1, Nifk, Ninl, Nip7, Nmd3,
Nmral1, Nob1, Noc2l, Nol10, Nol11, Nol8, Nono, Nop16, Nop2, Nop56, Nop58, Npat, Npc2, Npepl1, Npm1, Nr2f6, Nr6a1, Nras, Nsl1, Nsmce2, Nsmce4a, Nsun2, Nt5dc2, Nucleolin, Nudc,
Nudcd1, Nudcd2, Nudt5, Nuf2, Numb, Nup107, Nup153, Nup155, Nup160, Nup205, Nup37, Nup43, Nup54, Nup62, Nup62cl, Nup85, Nup88, Nusap1, Oard1, Ocel1, Odc1, Ola1, Orc1, Orc2, Orc6,
Ormdl1, Otud4, Otud7b, Pa2g4, Pabpc1, Pabpc4, Pacsin2, Pak1ip1, Pakap, Palb2, Palld, Palm3, Papola, Pard6b, Parm1, Parn, Parp2, Parpbp, Pask, Patj, Pawr, Pax6, Paxip1, Pbk, Pbx2,
Pcbp1, Pcgf5, Pclaf, Pcna, Pctp, Pdcd11, Pdcd6ip, Pdia5, Pdk3, Pdlim1, Pds5a, Peg10, Perp, Pes1, Pfkl, Pgm3, Phb2, Phldb2, Pi4k2b, Pidd1, Piezo1, Pif1, Piga, Pik3cb, Pim1,
Pimreg, Pinx1, Pip5k1b, Pkm, Pkmyt1, Pkn1, Pkn2, Pkn3, Pla2g12a, Plaa, Plaur, Plch1, Plekha7, Plekhg3, Plekhh1, Plin3, Plk1, Plk4, Plp2, Plpp2, Pms1, Pno1, Poc1a, Podxl, Pola1,
Pola2, Pold1, Pold2, Pold3, Poldip3, Pole, Pole2, Pole3, Polg, Polq, Rpa2, Polr1e, Polr2b, Polr3f, Polr3g, Pou6f1, Ppat, Ppid, Ppie, Ppih, Ppil1, Ppm1d, Ppp1r8, Ppp4r3a, Pprc1,
Ppwd1, Prc1, Prcp, Prdx4, Prdx5, Prim1, Prim2, Prmt1, Prpf19, Prpf3, Prpf38b, Prpf4, Prpf40a, Prps2, Prr11, Prr5, Prtg, Psat1, Pskh1, Psma5, Psma6, Psmb2, Psmb6, Psmc3ip, Psmd12,
Psmd13, Psmd14, Psme3, Psrc1, Ptbp1, Ptcd3, Tep1, Ptges3, Pth1r, Ptma, Ptpmt1, Ptpn14, Ptpn2, Ptpn21, Ptrh2, Pus1, Pwp1, Pwp2, Qars1, Qtrt2, R3hcc1l, Rab11fip1, Rabl3, Rack1, Rad18,
Rad23b, Rad50, Rad51ap1, Rad54b, Rai14, Raly, Ranbp1, Ranbp2, Rasl11a, Rbbp4, Rbbp7, Rbbp8, Rbl1, Rbm38, Rbm47, Rbm8a, Rbms2, Rbpms, Rcbtb2, Rcc1, Rcc2, Pan2, Rdx, Recql4, Reep4,
Rell1, Renbp, Rev1, Rexo2, Rexo5, Rfc2, Rfc3, Rfc4, Rffl, Rfwd3, Rgl3, Rhbdd1, Rhbdf2, Rhoa, Rhpn2, Rassf4, Rint1, Riok2, Riox2, Ripk4, Rmp64, Rnaseh2a, Rnaseh2b, Rnf168, Rnf4,
Rnf43, Rpa3, Rpf1, Rpl10, Rpl11, Rpl13, Rpl13a, Rpl17, Rpl18, Rpl19, Rpl23, Rpl23a, Rpl24, Rpl27a, Rpl28, Rpl29, Rpl3, Rpl32, Rpl36, Rpl4, Rpl6, Rpl7, Rpl7a, Rpl7l1, Rpl8,
Rpl9, Rplp0, Rplp1, Rplp2, Rpp40, Rps10, Rps11, Rps13, Rps15, Rps16, Rps17, Rps19, Rps20, Rps25, Rps26, Rps27l, Rps3, Rps4x, Rps6, Rps6ka1, Rps8, Rps9, Rpsa, Rpusd2, Rrm1,
Rrm2, Rrp15, Rsl1d1, Rsl24d1, Rwdd2b, Sack1d, Sack1g, Sae1, Sall4, Samhd1, Sap30, Sapcd2, Sarnp, Sass6, Scaf11, Sclt1, Scpep1, Scube2, Scube3, Sdad1, Sdc1, Sdhd, Sec23b, Seh1l, Selenoh,
Senp1, Serbp1, Set, Setd7, Sf3a3, Sf3b5, Sfrp1, Sgo1, SGO2, Sh2b3, Shcbp1, Shmt1, Shmt2, Shq1, Sinhcaf, Sirt1, Siva1, Skp2, Slbp, Slc12a7, Slc16a1, Rfc1, Slc19a2, Slc25a13, Slc25a37,
Slc26a1, Slc26a2, Slc29a1, Slc2a1, Slc35g1, Slc37a1, Slc39a8, Slc3a2, Slc43a1, Slc44a3, Slc5a5, Slc7a1, Slc7a6, Slc8b1, Slk, Smad6, Smagp, Smarca5, Smarcd2, Smc1a, Smc2, Smc3, Smc4, Smc6, Smchd1,
Smim15, Smndc1, Smo, Smtn, Smu1, Smyd2, Snd1, Snrnp40, Snrpb, Snrpb2, Snrpc, Snrpd1, Snrpd3, Snrpe, Snrpg, Snw1, Snx5, Soat2, Socs6, Sowahb, Sox13, Sp1, Spag5, Spart, Spats2,
Spc25, Spdl1, Spice1, Spidr, Spint1, Spint2, Spon2, Spsb4, Spty2d1, Srfbp1, Srpk1, Srpra, Srsf1, Srsf10, Srsf2, Srsf3, Srsf6, Ss18, Ssb, Ssr1, Ssr3, Ssrp1, St14, Stard4, Stil,
Stip1, Stk24, Stk4, Stn1, Stoml2, Stxbp2, Suclg2, Sumo3, Supt16, Suv39h2, Suz12, Swap70, Syde2, Syngr2, Tacc3, Taf1d, Taf5l, Taf7, Tarbp1, Tarbp2, Tardbp, Tars1, Tbc1d2, Tbrg1, Tbrg4,
Tcf19, Tcf3, Tcp1, Tdp2, Tead1, Tead2, Tead4, Tedc1, Tedc2, Tent2, Tent5c, Terf1, Tex10, Tex30, Tfam, Tfdp1, Tfdp2, Tgfbr1, Tgfbrap1, Tgif1, Thap12, Thg1l, Thoc1, Thoc6, Thrap3,
Thumpd1, Ticrr, Timeless, Timm17a, Timm44, Timm50, Timm8a1, Tinf2, Tipin, Tirap, Tjp1, Tjp2, Tk1, Tkt, Tlk1, Tma16, Tmed2, Tmem123, Tmem144, Tmem209, Tmem268, Tmem97, Tmpo, Tmprss2, Tnfrsf12a,
Tnpo3, Top2a, Top3a, Topbp1, Topors, Tpm4, Tpp1, Tpx2, Traip, Tram1, Trim25, Trim28, Trim59, Trim71, Trip13, Trip6, Trmt10a, Trmt6, Trpt1, Tspan14, Tspan9, Ttk, Ttc23, Ttf1, Ttf2,
Ttll4, Tuba1b, Tubb4b, Tubgcp4, Txn1, Txndc5, Txnl1, Tyms, U2af1, Uaca, Uap1l1, Uba2, Ube2i, Ube2q2, Ublcp1, Ubox5, Ubxn1, Uck2, Uevld, Uhrf1, Umps, Unc119b, Urb2, Usp1, Usp25,
Usp39, Usp43, Utp14a, Utp15, Utp3, Utp4, Utp6, Utrn, Vamp3, Vars1, Vipr2, Vps13a, Vps26a, Vps4b, Blm, Vrk1, Vrk2, Vsig10, Wapl, Wdhd1, Wdr12, Wdr3, Wdr36, Wdr43, Wdr5,
Wdr62, Wdr75, Wdr76, Wee1, Wwc2, Wwtr1, Xab2, Xpnpep1, Xpo1, Xpo4, Xpot, Rad51, Xrcc5, Xrn2, Xtbd1, Yap1, Ybx3, Zbed4, Zbtb16, Zbtb42, Zbtb8os, Zfp143, Zfp146, Zfp367, Zfp36l1,
Zfp422, Zfp90, Zfp91, Zgrf1, Zmym1, Zmynd19, ZNF280B, Zranb3, Zscan12, Zw10, Zwilch, Zzz3

Down-regulated or lower (1223):
6430548M08Rik Aatk Abat Abca1 Abcb9 Abcc5 Abcc8 Abcg1 Abcg4 Abhd8 Ablim1 Ablim2 Ablim3 Abr Acap3 Ace Ache Ackr1 Acr Acss1 Actl6b Actr3b Acvr1b Adam22 Adamts10
Adamts12 Adamts2 Adamtsl1 Adap1 Adcy1 Adcy2 Adcy5 Adcy9 Adcyap1r1 Add2 Adgrb2 Adgrb3 Adgrl1 Adgrl3 Adra1b Adra2a Aff2 Agap1 Agap2 Agrn Agtpbp1 Ahdc1 Ahi1 Ajm1 Aldh1l1
Aldh1l2 Aldoc Alk Amer3 Amph Anapc2 Ank1 Ank2 Ank3 Ankib1 Ankrd12 Ankrd13d Ankrd24 Ankrd29 Anks1b Anks3 Ap3m2 Apba1 Apbb1 Apcdd1 Hap1 Aph1b Aplp1 App Aqp4
Araf Arg2 Arhgap20 Arhgef4 Arhgef40 Arhgef9 Arl10 Arl8a Armcx6 Arrb1 Asic2 Asic4 Asphd1 Astn1 Astn2 Asxl3 Atat1 Atcay Atosa Atp13a2 Atp1a3 Atp1b2 Atp2b2 Atp2b3 Atp2b4
Atp2c1 Atp6ap1 Atp6v0e2 Atp6v1g2 Atp8a1 Atp8a2 Atp9a Atxn1 B3galnt1 B3galt1 B3galt2 B3galt5 B3gat1 B3gat2 B4galnt1 Bace1 Bach2 Bcan Bcl11a Bcl11b Bcl7c Bean1 Begain Bend6 Bex2
Bicdl1 Bicral Bmerb1 Brd3os Brinp1 Brinp2 Brsk1 Bsn C2cd4c Ca10 Ca11 Cacna1a Hpca Cacna1b Cacna1c Cacna1e Cacna1g Cacna1h Cacna2d1 Cacna2d2 Cacnb1 Cacnb3 Cacng2 Cacng4 Cadm2 Cadm3
Cadm4 Cadps Calm3 Caln1 Caly Camk1d Camk1g Camk2a Camk2b Camk2d Camk2g Camk2n1 Camk2n2 Camk4 Camta1 Camta2 Capn5 Cask Caskin1 Castor2 Cbarp Cbfa2t3 Cbln1 Cbln2 Cbln4
Cbx4 Cbx6 Ccdc184 Ccdc85a Ccser1 Ccser2 Cd1d1 Cd200 Cd47 Cd99l2 Cdc42bpa Cdc42ep2 Cdc42ep3 Cdh10 Cdh13 Cdh18 Cdh22 Cdh8 Cdh9 Cdk5r1 Cdo1 Celf4 Celf5 Celf6 Cend1
Cers1 Cfap46 Chd3 Chd5 Chd9 Chga Chgb Chl1 Chst1 Chst2 CKMT1B Clasp2 Clcn4 Clec2l Clip2 Clmp Clstn2 Clstn3 Cltb Cmip Cnih2 Cnih3 Cnrip1 Cntn1 Cntn5
Cntnap1 Cntnap2 Cntnap4 CNTNAP5 Col16a1 Col23a1 Col6a1 Col6a2 Col6a3 Cpe Cpeb2 Cpeb3 Cpeb4 Cplx1 Cplx2 Cpne5 Cpt1a Creg2 Crtc1 Csdc2 Csmd1 Csmd2 Csmd3 Cspg5 Ctif
Ctnna2 Ctnnd2 Cttnbp2 Ctxn2 Cul9 Cux2 Cybrd1 Cygb Cyp26b1 Cyria Daam1 Daam2 Dagla Dclk1 Dclk2 Dclk3 Ddx25 Dgki Dhx57 Dip2a Dip2c Dipk1a Dipk1b Diras1 Diras2
Disp2 Dlg4 Dlgap1 Dlk2 Dmd Dmtn Dmxl2 Dnaaf9 Dnajc5 Dnajc6 Dnal1 Dner Dnhd1 Dnm1 Dnm3 Dnmt3a Dock3 Dok4 Dok5 Dok6 Dop1a Dop1b Dpf1 Dpf3 Dpp10
Dpp6 Dpysl3 Dscam Dscaml1 Dtd1 Dtx1 Dusp15 Dusp8 Dync2i2 Dynll2 Dzank1 Dzip1 Edil3 Eef1a2 Eef2k Eeig2 Ehbp1 Eid1 Eid2b Elapor1 Elapor2 Elfn2 Elmo1 Elmod1 Elovl4
Eml6 Enho Eno2 Enox1 Enpp2 Enpp5 Hlf Epb41l1 Epha5 Epha7 Ephb1 Ephb6 Epm2a Epn2 Erbb4 Erc1 Erc2 Eri3 Esrrg Etnk1 Evi5l Evl Faim2 Fam110b Fam117b
Fam120c Fam124a Fam131a Fam131b Fam131c Fam161b Fam168a Fam184b Fam20c Fam217b Fam219a Fam234b Fas Fbll1 Fbln2 Fbxl2 Fbxo2 Fbxo31 Fbxo41 Fbxo7 Fbxo9 Fcho1 Fchsd2 Fgf11 Fgf13
Flrt1 Fmnl1 Fmnl2 Fnbp1l Fndc4 Foxj2 Foxo6 Frmd3 Frmpd3 Frmpd4 Frrs1l Fry Fsd1 Fstl4 Fxyd6 Rufy3 Fyn Gabbr1 Gabbr2 Gabra1 Gabra2 Gabra3 Gabra4 Gabrb2 Gabrb3
Gabrg1 Gabrg2 Galnt17 Gap43 Garnl3 Gas6 Gata3 Gdap1 Gdap1l1 Gdi1 Gdpd2 Gfap Gfod1 Gfod2 Gfra2 Gfra4 Gipr Gjd2 Glis3 Glra2 Glrb Gmpr Gnal Gnao1 Gnaq
Gnaz Gnb5 Gng2 Gng3 Gng4 Golga7b Gphn Gpm6a Gpm6b Gpr101 Gpr137 Gpr139 Gpr155 Gpr158 Gpr162 Gpr173 Gpr176 Gpr27 Gpr85 Gpr88 Gprasp1 Gprasp2 Gprasp3 Gprin2 Gprin3
Gramd4 Gria1 Gria2 Gria3 Gria4 Grid1 Grid2 Grik1 Grik2 Grik4 Grik5 Grin1 Grin2a Grin2b Grin2d Grin3a Grk3 Grm1 Grm3 Grm5 Grm7 Grm8 Gucy1b1 Gucy2f Has3
Hcn4 Hdac11 Hectd4 Hecw1 Hfm1 Hid1 Hivep2 Hivep3 Hk1 Hpcal4 Hrk Hs3st2 Hs3st4 Hs6st2 Hsbp1 Htr7 Ica1l Id4 Ids Igdcc4 Igsf9b Ikzf4 Il1rap Inpp1 Inpp5f
Inpp5j Insyn1 Insyn2a Ip6k1 Ip6k2 Iqsec2 Iqsec3 Irf2bpl Irs4 Islr2 Itfg1 Itm2b Jak2 Jakmip1 Jakmip2 Jazf1 Jph3 Jph4 Kcna2 Kcna4 Kcna6 Kcnb1 Kcnb2 Kcnc1 Kcnd2
Kcnd3 Kcnh7 Kcnh8 Kcnk10 Kcnk9 Kcnma1 Kcnmb4 Kcnn2 Kcnn3 Kcnq2 Kcnq3 Kcnt1 Kctd8 KIAA0408 Kidins220 Kif1a Kif21b Kif26b Kif3a Kif3b Kif3c Kifap3 Kifc2 Kifc3 Kirrel3
Klc1 Klf7 Klhdc8b Klhl23 Klhl29 Klhl3 Klhl5 Klhl8 Kndc1 Ksr2 L1cam Lama4 Lancl3 Lhfpl3 Lingo1 Lingo2 Lmbr1 Lmo3 Lmtk3 LOC728392 Lonrf2 Lrfn1 Lrfn2 Lrfn5 Lrp1
Lrp1b Lrp8 Lrrc4 Lrrc4b Lrrc4c Lrrc7 Lrrc75b Lrrn2 Lrrn3 Lrtm2 Lsamp Ltbp3 Luzp2 Ly6h Lypd1 Lyrm9 Lzts3 Mab21l2 Macrod2 Madd Mafb Maged1 Maged2 Magee1 Magel2
Magi2 Map1lc3a Map2 Map3k10 Map3k9 Map6 Map9 Mapk10 Mapk8ip1 Mapk8ip3 Mapk9 Mapre2 Mapre3 Mapt Marchf1 Marchf11 Marchf2 Marchf4 Marchf6 Marchf8 Marchf9 Mark1 Masp1 Mast1 Matk
Mblac2 Mboat2 Mcf2l Mdga1 Mdga2 Med12l Megf11 Meis2 Mgat3 Mgat4c Mgst1 Mib2 Mid2 Minar1 Mindy2 Mllt11 Mmaa Mmd2 Mmp16 Mmp24 Pfn2 Mpp2 Mras Mtss1 Mtss2
Mturn Mtus2 Mvb12b Mycbp2 Myrip Myt1l Nalcn Nalf1 Nanos1 Nap1l2 Nap1l3 Nap1l5 Napb Nav1 Nav3 Nbea Ncam1 Ncam2 Ncan Ncdn Ncoa1 Ndfip1 Ndn Ndrg2 Ndrg4
Nedd4l Negr1 Nell1 Neto1 Neto2 Neurod2 Nexmif Nfasc Nfia Nfib Nfic Nfix Nipa1 Nipal3 Nkain2 Nkiras1 Nkx6-3 Nlgn1 Nlgn3 Nnat Nod1 Nol4 Nol4l Npdc1 Nptxr
Nrbp2 Nrcam Nrep Nrg3 Nrp2 Nrsn1 Nrxn1 Nrxn2 Nsg1 Nsg2 Nt5dc3 Ntm Ntng1 Ntrk2 Ntrk3 Nwd2 Nxph1 Nyap1 Ocrl Omg Opcml Ophn1 Oprl1 Orai2 Osbpl5
Osbpl6 P3h3 P4htm Pacsin1 Pak3 Pak5 Pak6 Panx2 Paqr8 Paqr9 Parp11 Parp8 Pbx3 Pcdh1 Pcdh10 Pcdh11x Pcdh15 Pcdh17 Pcdh19 Pcdh7 Pcdh9 Pcdha3 Pcdhac2 Pcdhga11 Pcdhgc3
Pcdhgc4 Pclo Pcnx2 Pcsk1n Pcsk2 Pcyt1b Pde10a Pde2a Pde4a Pde4b Pde4d Pdp1 Pdxp Pdzd4 Pea15a Penk Pfkfb2 Pfkp Pgap4 Pgm2l1 Pgrmc1 Phactr1 Phactr3 Phf24 Pianp
Pik3r1 Pink1 Pip4k2b Pitpnm3 Pkia Pknox2 Pla2g7 Plcb1 Plcb4 Plch2 Plcl1 Plpp3 Plpp4 Plpp7 Plppr1 Plppr2 Plppr4 Plppr5 Plxdc2 Plxna3 Plxna4 Plxnc1 Pnck Pnma2 Pnma8a
Pnma8b Pnma8c Pnoc Podxl2 Polb Ppargc1a Ppfia2 Ppfia3 Ppfia4 Ppm1e Ppp1r12b Ppp1r13b Ppp1r14c Ppp1r21 Ppp1r26 Ppp2r2b Ppp2r2c Ppp2r5b Ppp3ca Ppp3r1 Prelp Prepl Prkacb Prkar1b Prkca
Prkcb Prmt2 Prnp Prr3 Prrt1 Psd Psd2 Psd3 Ptn Ptpdc1 Ptpn5 Ptprd Ptpre Ptprj Ptprm Ptprn Ptpro Ptprr Ptprt Ptprz1 Pygb Pygo1 Rab12 Rab33a Rab3a
Rab3c Rab6a Rab6b Rab9b Rabgap1l Rac3 Radil Ralgps1 Ralyl Rapgef4 Rapgef5 Rapgefl1 Rasgef1b Rasgrp2 Rasl10b Rbfox2 Rbl2 Rcan2 Rcan3 Reep1 Reep2 Reep5 Rell2 Reln Rev3l
Rfng Rfx5 Rgs17 Rgs2 Rgs20 Rgs7 Rgs7bp Rgs9 Rimbp2 Rimkla Rims1 Rims4 Rit2 Rlbp1 Rnf112 Rnf130 Rnf14 Rnf150 Rnf152 Rnf157 Rnf180 Rnf182 Rnf215 Rnf227 Rnft2
Robo2 Rph3a Rps6kl1 Rsrp1 Rtn1 Rubcn Rundc3b Runx1t1 Rusc1 Rusc2 Rxrg Ryr3 S1pr1 Samd10 Samd12 Samd14 Samd5 Saraf Sarm1 Scamp1 Scamp5 Scarb2 Scg2 Scg5 Scn2a
Scn2b Scn3a Scn3b Scrn1 Sdc3 Sdk1 Sema3a Sema4a Sema4f Sema4g Sema5a Sema6b Sema7a Septin5 SERF1B Serp2 Serpini1 Sez6 Sez6l Sez6l2 Sfi1 Sfxn3 Sgcb Sgsm2 Sh2d5
Sh3bp5 Sh3gl2 Sh3gl3 Sh3glb1 Sh3glb2 Shank1 Shank2 Shank3 Shisa6 Shisa7 Shisal1 Shox2 Shroom2 Shtn1 Sirt4 Slc12a5 Slc16a2 Slc16a7 Slc17a6 Slc1a3 Slc22a17 Slc24a2 Slc25a12 Slc27a1 Slc2a13
Slc36a4 Slc39a3 Slc44a5 Slc45a1 Slc48a1 Slc4a10 Slc4a3 Slc66a2 Slc6a1 Slc6a11 Slc6a17 Slc7a14 Slc7a4 Slc8a1 Slc8a3 Slc9a6 Slc9a7 Slitrk1 Slitrk3 Slitrk4 Slitrk5 Slitrk6 Smap2 Smarca1 Smarcc2
Smarcd3 Smim13 Smim14 Smim45 Snap25 Snap47 Snap91 Snca Sncaip Sncb Snph Snrk Snrpn Snx13 Snx16 Snx32 Sobp Socs2 Sorbs2 Sorcs1 Sorcs3 Sp9 Sparcl1 Spata33 Spats2l
Speg Sphkap Spire2 Spns1 Spock3 Spryd3 Sptan1 Sptb Sptbn1 Sptbn4 Srcin1 Add1 Srpk2 Srsf12 Ss18l1 Ssbp4 Sstr1 St6gal2 St6galnac6 St8sia2 St8sia3 Stat3 Stau2 Stk25 Stk32b
Stk32c Stmn3 Stmn4 Stoml1 Stradb Strip1 Stum Stx1a Stx1b Stxbp1 Sugp2 Sult4a1 Susd4 Sv2a Sv2b Sv2c Svop Sybu Syn1 Syn2 Syn3 Syndig1 Syndig1l Syngap1 Syngr1
Syngr3 Synj1 Syp Syt1 Syt16 Syt3 Syt4 Syt5 Syt7 Tac1 Tafa2 Tafa5 Tal1 Tanc2 Tbc1d24 Tbc1d30 Tbkbp1 Tcea2 Tceal3 Tcf25 Tcp11l2 Tdrd7 Tenm1 Tenm2 Tesk1
Tex2 Tfr2 Them4 Thra Timp2 Tlcd3b Tle2 Tle5 Tmcc2 Tmeff2 Tmem121b Tmem127 Tmem130 Tmem132b Tmem132d Tmem145 Tmem150c Tmem151a Tmem176b Tmem178b Tmem179 Tmem200a Tmem229b Tmem240 Tmem25
Tmem271rt Tmem35a Tmem38a Tmem59l Tmem63c Tmem74b Tmod2 Tmx4 Tnc Tnik Tnrc18 Tom1l2 Tppp Trank1 Trhde Trib2 Trim3 Trim32 Trim44 Trim46 Trim67 Trim9 Trio Tro Tshz2
Tspan13 Tspan17 Tspan7 Tspoap1 Tspyl4 Tspyl5 Ttc28 Ttc3 Ttc9 Ttc9b Ttl Ttll7 Ttyh1 Tubb2a Tunar Tusc3 Ubap1l Ube2ql1 Uchl1 Unc13a Unc13c Unc5d Unc79 Unc80 Usp20
Usp29 Vamp2 Vash2 Vat1l Vcam1 Vezt Vps26b Vsig10l Vsnl1 Vstm2a Vstm2b Vstm2l Vwa5b2 Wasf1 Wdr13 Wdr44 Wdr7 Wsb2 Xkr4 Xkr7 Xpr1 Ydjc Zbtb4 Zbtb8b Zcchc12
Zcchc18 Zcchc24 Zdhhc1 Zdhhc9 Zer1 Zfp14 Zfp467 Zfp512b Zfp57 Zfp641 Zfp704 Zfp711 Zfp827 Zfpm2 Zfr2 Zhx3 Zkscan2 Zmat4 Zmym3 ZNF23 Znrf1 Zscan18

Study: GSE153836
